# Flunarizine

Organism: Homo sapiens
Source: Enrichr library LINCS L1000 Chem Pert Consensus Sigs
Set type: genes differentially expressed after treatment with a drug or compound
Resource: https://maayanlab.cloud/sigcom-lincs/#/Download

Up-regulated or higher (241):
ADGRL2, ADIRF, AEBP1, AIMP2, ALCAM, ALDH1A1, ANO1, ARHGDIB, ARMCX3, ARMCX6, ASCL1, ASNS, ATG3, ATP11B, ATP5PD, ATP6V1A, BAG3, BCAT1, BGN, BST2, C1R, C1S, CASP1, CBFB, CBS,
CCL18, CDH5, CDK4, CDKN1B, CDSN, CEBPB, CFI, CHCHD3, CHI3L1, CHL1, CKLF, CLIC5, CNDP2, COL14A1, COL5A2, COMP, CPQ, CPT1A, CTSK, CTTN, CUTA, CXCL14, CXCL8, DCPS, DDIT3,
DDIT4, DDX10, DDX21, DEFB1, DHRS2, EDNRB, EGFL6, EIF1AY, EIF2AK3, EIF4EBP1, ELOVL2, ENOPH1, FADD, FGFR1, FKBP11, GAB2, GALNT6, GAS2, GATA6, GATM, GDF15, GGCT, GOLM1, GOT1, GPR143,
GPX2, GSPT2, GSTO1, GSTT1, GTF3A, HERPUD1, HEXB, HMGA2, HMOX1, HOPX, HOXB7, HSP90AA1, HSPA13, HSPA1A, HSPA5, HSPA9, HSPH1, HYOU1, IFI16, IFI27, IFI44, IFI44L, IFIT1, IFIT2, IFIT3,
IL1R1, ISG20, ISLR, ITGBL1, JADE2, JMJD6, KDM5D, KLK10, KLK6, KRT1, LAGE3, LAMP1, LAPTM5, LGALS3BP, LMO3, LRP4, LRRC32, LTBP2, LYPD1, LYZ, MAFG, MAP2, MCAM, MCCC2, MGP,
MME, MRPL15, MRPS28, MRPS7, MSLN, MT1E, MT1H, MTHFD2, MX1, MXRA5, MYDGF, MYRIP, NDUFAF4, NMI, NNMT, NRCAM, NRP2, NUDT4, NUP85, OAS2, OLFML3, OPHN1, PAH, PEBP1, PHGDH,
PLAAT3, PLIN2, PLS3, PMP2, POLR3G, PPIB, PPP2R2B, PSAT1, PSMA7, PSMD11, PSMG1, PTPRG, PWP1, RAB20, RAB29, RABGGTB, RARRES2, RGS3, RPS27L, RPS4Y1, RPS6KA2, RRAGC, S100A2, SCG3, SCGB1D2,
SCGB2A2, SDF2L1, SEC14L1, SEC61B, SEL1L3, SELL, SERPINA5, SERPINB4, SF3A2, SFN, SFRP4, SGCB, SLC12A2, SLC2A10, SLC39A14, SLC7A1, SLC7A11, SMAD2, SNX7, SP110, SPINK1, SPON2, SPP1, SPRED2, SPRY4,
SQSTM1, SRPX2, ST6GALNAC5, STEAP1, STK17A, SULT1C2, SUV39H1, SV2C, TAF9, TBCA, TCEA1, TCEAL9, TCIM, TDO2, THBS2, TIMM17B, TM4SF4, TM9SF3, TMEM100, TMEM176A, TMEM176B, TOX, TPP1, TRAPPC3, TRIB3,
TRIM5, TSPAN8, TWIST1, TXNL1, TXNRD1, TYRP1, USP6NL, UXT, VAT1, VPS26A, VPS35, VWF, XBP1, XPOT, ZBTB20, ZNF586

Down-regulated or lower (241):
ADD3, ADRB2, AK1, AKAP8L, AKR1B1, AKR7A2, ANGPTL4, ANKRD46, ANPEP, AQP3, AR, AREG, ATXN1, BAD, BASP1, BEX1, BSCL2, BSG, BTBD3, BTG1, CA11, CA12, CBR4, CCDC92, CCNG2,
CCNL2, CD36, CD46, CD9, CDC42EP3, CDKN1C, CDKN2AIP, CEACAM6, CES2, CETN2, CHGB, CITED2, CKB, CKM, CLCA2, CLCA4, CLMN, CNN1, COG7, COL4A5, COL4A6, COL7A1, CREG1, CST3, CYBRD1,
CYFIP1, CYP1B1, DDX3X, DEPTOR, DES, DGKZ, DLX2, DMPK, DMXL2, DSE, DUSP1, DUSP6, EAPP, EFHC1, EFHC2, EFNB2, EHBP1L1, EHF, EIF2S3, EIF4G3, EPHX2, ERBB2, EREG, ETHE1, EXOSC4,
FABP6, FAM117A, FAM13A, FAM8A1, FGFR3, FHL1, FLNA, FUCA1, FXYD3, FYB1, GADD45A, GALC, GDE1, GJA1, GLUL, GNA11, GNG11, GPATCH8, GSN, GSTA1, GSTM3, HLA-B, HLA-DQA1, HPGD, IER3,
IGFBP2, IGFBP3, IGSF3, IL1B, INPP1, INSIG1, IPO13, JAG1, KCNS3, KLF10, KLF4, KRT13, KRT15, KRT19, KRT7, LEF1, LGALS2, LTBP1, LYST, MAF, MAP7, MARCKS, MATN2, MB, MEIS1,
MGAM, MICAL2, MLF1, MN1, MSMB, MYB, MYC, MYCBP, MYCL, MYLIP, NBPF10, NOTCH2, NPTN, NPY, NRGN, NT5DC2, ODC1, OGFRL1, P3H2, PALLD, PAN2, PDCD4, PDGFC, PEG3, PFKM,
PGD, PHACTR2, PLAGL1, PLAT, PLXNB2, PMP22, PNRC1, POLR2I, PPP1R1A, PPP1R3C, PPP3CA, PRAME, PRKAR2B, PRKCZ, PROM1, PTGS2, RACGAP1, RAMP1, RASSF2, RCAN1, RCOR1, RGS2, RIDA, RIN2, RNPEP,
RPS6KA5, RRAGA, RRM2, RTN2, S100A14, S100A8, S100A9, SDC2, SDC4, SERPINB2, SERPINE2, SFRP1, SH3GL3, SIRPA, SLC14A1, SLC1A1, SLC22A4, SLC24A3, SLC26A2, SLC31A2, SLC35E2B, SLC7A7, SMARCA4, SMARCD3, SPA17,
SPAG6, SPINT2, SQLE, SRD5A1, SSBP2, STK26, SVIL, TBC1D8, TCTA, TES, TFAP2C, TFF1, TFPI2, TGFA, THBS1, TIPARP, TLE4, TM7SF2, TMEM158, TMEM164, TNNT1, TOB1, TPD52L1, TPM1, TPPP3,
TRIM2, TSPAN6, TSPYL5, TST, TXNIP, UNC119B, WNT5A, WT1, XK, YPEL5, ZBTB18, ZDHHC11, ZFP36L1, ZMYND10, ZNF185, ZNF652
